Set: CPC006 OV7 6H-BRD-K49371609-0.09
Species: Homo sapiens
Database: Enrichr library LINCS L1000 Chem Pert
Set type: genes differentially expressed after treatment with a drug or compound
Resource: https://clue.io/

Up-regulated or higher (57):
ABCE1, ACAA2, ADARB1, APAF1, API5, ATP2A3, ATP6V1A, ATXN10, BAG3, CADM4, CALU, COPZ1, CSNK1A1, DECR2, DPT, DTNA, ETF1, FAM234B, GABBR2, HAVCR1, HTR3A, HTR5A, IDI1, IFT122, IGFBP1,
IGFBP2, IL13RA1, IQSEC3, ITCH, ITGA2B, JMJD7, KALRN, KIF14, KLHL20, KRT19P2, KRT34, LOX, MIS18A, NOX4, NPM1, NPM3, NRG1, NRXN2, OR2B2, PDIA6, PNLIPRP2, PRKCI, SLC27A3, SMYD3, TAF6,
TBC1D1, TBX10, TDRD3, TM9SF1, TMPRSS3, ZCCHC24, ZSWIM1

Down-regulated or lower (76):
- AAK1 (AP2 associated kinase 1)
- ADH5 (alcohol dehydrogenase 5 (class III), chi polypeptide)
- AGPAT1 (1-acylglycerol-3-phosphate O-acyltransferase 1)
- AICDA (activation induced cytidine deaminase)
- ANXA11 (annexin A11)
- AP3S2 (adaptor related protein complex 3 subunit sigma 2)
- APOC1 (apolipoprotein C1)
- APOC4 (apolipoprotein C4)
- ARHGAP35 (Rho GTPase activating protein 35)
- ARID4B (AT-rich interaction domain 4B)
- ARIH2 (ariadne RBR E3 ubiquitin protein ligase 2)
- ARL3 (ARF like GTPase 3)
- ASGR2 (asialoglycoprotein receptor 2)
- ASMT (acetylserotonin O-methyltransferase)
- ASMTL-AS1 (ASMTL antisense RNA 1)
- ASPN (asporin)
- ATP8B4 (ATPase phospholipid transporting 8B4 (putative))
- BLNK (B cell linker)
- BLOC1S1 (biogenesis of lysosomal organelles complex 1 subunit 1)
- BRCA2 (BRCA2 DNA repair associated)
- CA12 (carbonic anhydrase 12)
- CALML4 (calmodulin like 4)
- CALML5 (calmodulin like 5)
- CBX8 (chromobox 8)
- CCDC33 (coiled-coil domain containing 33)
- CD33 (CD33 molecule)
- CD59 (CD59 molecule (CD59 blood group))
- CDV3 (CDV3 homolog)
- CHIC2 (cysteine rich hydrophobic domain 2)
- CLDN9 (claudin 9)
- COL11A2 (collagen type XI alpha 2 chain)
- CXCL13 (C-X-C motif chemokine ligand 13)
- DAG1 (dystroglycan 1)
- DAXX (death domain associated protein)
- DFFA (DNA fragmentation factor subunit alpha)
- DMAC2L (distal membrane arm assembly component 2 like)
- DNTTIP2 (deoxynucleotidyltransferase terminal interacting protein 2)
- DSG2 (desmoglein 2)
- DUT (deoxyuridine triphosphatase)
- ELF5 (E74 like ETS transcription factor 5)
- FAM222B (family with sequence similarity 222 member B)
- FOXO4 (forkhead box O4)
- FPGS (folylpolyglutamate synthase)
- GNPDA1 (glucosamine-6-phosphate deaminase 1)
- GPM6A (glycoprotein M6A)
- HEG1 (heart development protein with EGF like domains 1)
- HEMK1 (HemK methyltransferase 1, mitochondrial release factors N(5)-glutamine)
- HERC6 (HECT and RLD domain containing E3 ubiquitin protein ligase family member 6)
- HESX1 (HESX homeobox 1)
- HSPH1 (heat shock protein family H (Hsp110) member 1)
- IGHM (immunoglobulin heavy constant mu)
- LHX1 (LIM homeobox 1)
- LINC00574 (long independently transcribed non-coding RNA 574)
- MELK (maternal embryonic leucine zipper kinase)
- MIF (macrophage migration inhibitory factor)
- MNAT1 (MNAT1 component of CDK activating kinase)
- NNT (nicotinamide nucleotide transhydrogenase)
- NR1I2 (nuclear receptor subfamily 1 group I member 2)
- PARP1 (poly(ADP-ribose) polymerase 1)
- PLSCR3 (phospholipid scramblase 3)
- PPP2R5A (protein phosphatase 2 regulatory subunit B'alpha)
- PSMD2 (proteasome 26S subunit ubiquitin receptor, non-ATPase 2)
- PSME2 (proteasome activator subunit 2)
- PTPRK (protein tyrosine phosphatase receptor type K)
- RAB11FIP2 (RAB11 family interacting protein 2)
- RECK (reversion inducing cysteine rich protein with kazal motifs)
- SEC61A2 (SEC61 translocon subunit alpha 2)
- STAT3 (signal transducer and activator of transcription 3)
- STUB1 (STIP1 homology and U-box containing protein 1)
- STX1A (syntaxin 1A)
- TWF2 (twinfilin actin binding protein 2)
- ZNF586 (zinc finger protein 586)
- ZNF821 (zinc finger protein 821)
- ZNF83 (zinc finger protein 83)
- ZNF862 (zinc finger protein 862)
- ZNF91 (zinc finger protein 91)
